CPC006 THP1 6H-m-3m3fbs-80.0
Homo sapiens, Enrichr library LINCS L1000 Chem Pert

Set type: genes differentially expressed after treatment with a drug or compound
Resource: https://clue.io/

Up-regulated or higher (67):
ABI2 ACAA2 AFF1 AKAP13 ALPG AP2S1 ARID4B ATG5 ATOSB AURKA BCAT2 BNC2 CCNB1 CCND1 CCND2 CCR1 CDK10 CENPN CHKB CHRD CIZ1 COPZ1 CRB1 CYP2A6 DHX9
DKK3 DLG4 DOCK9 EP300 ERGIC3 ERLIN1 GUF1 HLF HLTF HTR5A HUS1 IGFBP1 IGKC IPO9 ITCH JMJD7 KAT8 KIAA0894 LRP3 MAPKBP1 MCOLN1 NR3C1 OR10J1 OR1D2 PGGHG
PPP2R5D PRDM16 PRKX PROM1 RAB11FIP2 RABEPK RABL6 RETREG2 RPAP1 SHTN1 TCF21 TCTN3 TMEM258 TMPRSS3 ZNF783 ZNHIT2 ZNHIT6

Down-regulated or lower (50):
ABHD5 ACAT1 ACOT7 ACOX1 ARHGAP28 ASAP3 ATXN2L BATF BLVRA BRD3 CA12 CALCRL CEP83 CLTB CNOT6 CPOX CTAG2 DHRS2 DSG2 ELF4 EML3 EVPL FOXC2 GATA3 GOLPH3L
GPR65 GRB10 GRK3 GZMB HFE HOOK1 IFNA2 IKBKE JADE2 LINC00574 MMP2 NRIP1 PIK3C2B PIN1 PSMB10 QTGAL SPEN STX4 SUGCT TLE1 TNFRSF21 TOP2A TSPAN4 ZMIZ1 ZNF821
